Gene list: Altretamine-40 mg/kg in Corn Oil-Rat-Spleen-5d
Species: Rattus norvegicus
Database: Enrichr library DrugMatrix
Set type: genes differentially expressed in rat or human cells and tissues after a compound
Resource: https://ntp.niehs.nih.gov/drugmatrix/

Up-regulated or higher (263):
Fermt3, Abcc1, Cp, Fmnl1, Ccnt2, Hnrnpk, Hnrnpa1, Klf7, Arhgap27, Snx5, Dennd5a, LOC100910973, Psmd11, Bnip3l, Hnrnpm, Mgp, Pias1, Ankib1, Tob2, Il18, Rnasel, Cxcl10, Txnip, Rassf5, Ptprj,
Gmfg, Dyrk2, Aif1, Stat3, Ppp4r1, Septin1, Ctss, Irf2bpl, Pdia3, C1qc, Dync1i2, Cnpy3, Kank1, Reck, Npy, Zcchc7, Uqcrh, Bpgm, Fhl1, Rfc1, Clec4a3, Smg1, Samd9, Lsm14a, Ctbp1,
Marcks, Acyp1, Rps19, Ptpn11, Atp13a1, Ivns1abp, Cdk19, Stk10, C1qbp, Plac8, Gpnmb, Tmem43, Pip4k2a, Srsf5, Ccl5, Bzw2, Ddx6, Pan3, Rere, Cav1, Rfx1, Ankmy2, Rmi1, Diaph1, Tsc22d4,
Cdk9, Rpp14, Rab31, Flna, Tns1, Ubl3, Ankrd13c, Cept1, Shisa5, C2, Ddx54, Rab8b, Zfand6, Fcna, Tcf7, Cnp, Ybx3, Mau2, C1qb, Eif5b-ps1, Cdk11bl1, Enc1, LOC685548, Bri3, Thada,
Vdac2, Arhgap45, Stk38, C1qa, Snrpel1, Myo9b, Son, Sp110, Atp2b1, Smap2, Cebpd, Fmnl2, Runx1, Secisbp2l, Laptm4b, Jchain, Wipf1, Sptbn1, Hip1, Tsen34, Fnbp4, Lmcd1, Ptprc, Lypla2, Cxcl11,
Atp1b1, RGD1561181, Ttyh3, Cdc42, Vegfa, Tmem50a, Serpinb9, Stap1, Kmt2c, Nus1, Skap2, Mrfap1, Rpl23, Tuba1b, Glul, Larp4b, Sypl1, Ets1, Mxd4, Cblb, Efr3a, Gstt3, Tyrobp, Pnrc1, Asic3,
Glcci1, Pon2, Rpl10a, Dnase1l3, Inpp5b, Zmynd8, Slpi, Arap1, Nsmaf, Hif1a, Arl8b, Ddx42, Sf3b2, Cxxc5, Gpsm3, Ctla2a, Psmd2, Cnot10, Il16, Txn1, Wdr13, Msl1, Pgk1, Sdcbp, Zeb1,
Rbis, Rbm25, Cfl1, Pyroxd2, Lcp1, Rhog, Ltbp4, Btbd1, Cd37, Otud4, Cd53, Tspan3, Clp1, Wsb2, Slc40a1, Ece1, Rpl21, Ermp1, Acd, Trappc13, Uhrf2, Shank3, Trim5, Cdh1, Tln1,
Cxcl12, Rps11, Notch2, Zfp36l2, B3GNT1, Zfp36, F5, Chd3, Rpl32, Psme1, Gsap, Irf7, Vps72, Pik3cd, Myh9, Npm1, Sparc, Fmnl3, Pgam1, Msl2, Fam193b, Dusp7, Slc50a1, Tmed9, Zfc3h1,
Plcg1, Ccl6, Smpd1, Stt3b, HIAT1, Med24, Tgfbr1, Maf, Akt1, Etnk1, Gga3, Snw1, Rnps1, Mycbp2, Rexo4, Gusb, Fbh1, Ddx50, Myadm, Usp18, Prr14l, Osbpl9, Rack1, Xdh, Rps8,
Rps20, Ints13, Vdac3, Ifngr1, Il2rg, Ncoa1, C17h6orf62-ps1, Ncln, Vcam1, Ptcd3, Ip6k1, LOC120101643, Tcf4

Down-regulated or lower (337):
Abcb10 Abhd8 Abtb2 Acta2 Adora3 Akr1a1 Alad Alas2 Alox15 Alpk3 Amfr Anapc11 Anapc2 Apoa1 Apoe Araf Arf5 Arl5c Asns Asxl1 Atad2 Atp5f1a Atp5f1c Atp5f1d Atp5mc1
Atp5mc2 Atp6v0b Atp6v1c1 Baat Bach1 Banf1 Bcas2 Bloc1s2 Bola3 Bsg Btf3 C18h18orf32 Ca2 Canx Capn15 Capn9 Carhsp1 Cavin3 Ccna2 Ccng1 Cd36 Cd74 Cdc45 Cdc50a Cdca8
Cdk1 Cdkn2c Cdr2 Cenpt Chrna1 Chst10 Chtop Ciao2a Cks2 Clk3 Clta Cmpk1 Cndp1 Cnn2 Copa Copb2 Cope Cox7a2l Cox7b Cpeb4 Creg1 Csde1 Csrp1 Cstb Cuta
Cyb5a Cycs Cyp1a1 Dapk1 Dazap1 Dctpp1 Ddx1 Ddx24 Dek Dhrs1 Dhrs11 Dnaja2 Dnajc9 Dohh Dusp2 Eef1e1 Eif2s1 Eif2s2 Eif4a1 Eif4e2 Emb Ercc3 Erp29 Faap24 Fam89b
Fbl Fech Fen1 Fn3k Foxa3 Fth1 Gadd45a Gata1 Gatad2b Gclm Gda Ghdc Gldc Glod5 Gngt2 Gpha2 Grpel1 Gstp1 Guk1 Gypc H2ax H2az2 Haus4 Hdac1 Hemgn
Hipk1 HIST1H4B Hk1 Hmbs Hmga2 Hmgb1 Hmgb2 Hnrnpf Hrg Hspa5 Hspa8 Hspe1 Iah1 Ibsp Id3 Ifrd2 Inhbe Isca1 Junb Katnbl1 Kcnn4 Kel Khk Kifc1 Kmt2b
Kti12 Lage3 Lamp1 Ldha Ldhal1 Lig1 Limd2 LOC120102456 Lyar Lyl1 Lyz2 Maf1 Mag Manf Map2k5 Mbd3 Mcm5 Med1 Med30 Memo1 Mfge8 Mgat1 Mgat3 Mif Minpp1
Mki67 Mmp14 Mmp2 Mpp1 Mpst Mrpl28 Mrpl53 Mrpl9 Mrps23 Mrps35 Mybl2 Nap1l4 Ncapd2 Ndufb8 Ndufv2 Nfe2 Nlgn2 Nop10 Nop53 Nptxr Nsun2 Nubp1 Nxt1 Odc1 Orm1
Papss1 Pck2 Pcna Pcsk7 Pcyt1a Pdcd6ip Pecr Pfdn1 Pfdn5 Pgap6 Pip5k1c Pkd2 Pklr Pld2 Pola2 Polr2i Popdc2 Ppa1 Ppm1a Ppm1f Ppp1ca Ppp1cc Ppp4r3a Prc1 Prdx1
Prdx2 Prdx4 Prelid1 Prg2 Prph Prpsap2 Psma2 Psma4 Psma5 Psmb3 Psmb4 Psmb7 Psmc2 Psmc4 Psmd13 Ptp4a3 Ptpa Ptpn7 Rab29 Racgap1 Rai14 Ran Rarres2 Rbbp7 Rbm3
RBMXRT Rexo2 Rfc3 RGD1563521 RGD1564906 Rgr Rhoa Rhoc Rpl12 Rpl13a Rpl35a Rpl6 Rps10 Rps15 Rps17 Rps5 Rps7-ps20 Rrm1 Rrp7a Rsad2 Rtl8a S100a4 S100a9 S100b Sar1b
Sars1 Scn4a Sdf2l1 Sdf4 Sdhb Selenof Septin5 Serpini2 Sert1 Skic8 Slc16a1 Slc4a1 Slc7a12 Slk Smad5 Smco4 Snrpb Snx3 Sod1 Spc24 Spon2 Ssna1 Stmn1 Stmp1 Stx1b
Tacr1 Tagln Taldo1 Tbca Tfrc Timm13 Timm8a1 Tln2 Tmcc2 Tmed2 Tmem14c Tmem176a Tmem223 Tmem256 Tnf Tnfsf12 Top1 Trak2 Trir Trnt1 Tsc22d1 Ttc1 Tubb4b Ubl4a Ubqln1
Ucp2 Urod Usp2 Vamp4 Vipr1 Vps51 Wbp2 Wdr18 Xpo7 Ybx1 Ypel3 Ypel4
